Organism: Homo sapiens
Source: CM4AI KOLF21J CRISPRi Gene Perturbation Atlas, Harmonizome

Up-regulated genes (230):
ABCA10, ABCB6, ACKR1, ACKR2, ACVRL1, ADAR, ADCY4, ADGRA1, AJM1, ALDOB, ALPG, ANKRD18A, ANKRD33, ANKRD40CL, APOC4, AREG, ASCL5, ASGR1, ASIC3, ATG14, ATOH7, B3GNT6, BARX1, BMP8A, BTNL8,
BTNL9, C18orf63, C1GALT1C1L, C2orf92, CABP4, CACNG3, CALML5, CARD16, CASP4, CCDC116, CCDC83, CCN3, CCN6, CCR8, CDKN2B, CDKN2C, CELA1, CFAP141, CIB4, CIMIP3, CIMIP6, CIROZ, CLIP1, CLPTM1, CNR2,
CORO1C, CRHBP, CRYBA1, CST11, CTXN3, CXCL1, CXCL2, CYP2C9, DAPL1, DEFB1, DENND2A, DMRTC1, DNAAF6, DNAJC5B, EIF3A, ENTHD1, ERICH4, ERVW-1, FAM107A, FAM167B, FBXO40, FCER1G, FGD2, FGF17, FMO2,
FMR1NB, FNDC9, FOXC2, FSHR, GC, GHRH, GLI1, GLIPR1L2, GLP2R, GOLGA6L2, GOLGA8A, GOLGA8H, GPR149, GPR37L1, GPR78, GPRC5D, GPRC6A, GREP1, GRP, H2BC1, H2BC3, H2BK1, HAMP, HORMAD1, HOXB1,
HSPA13, IFITM10, IFITM2, IL4, IL4I1, IRAG2, ITGAD, KCNA6, KIAA1958, KLHL33, LONRF3, LRTM3, LYPD5, MAPKBP1, MARCHF4, MEF2B, MIS12, MMP20, MRPS25, MS4A6E, MSANTD5, MYOM1, NBPF11, NEDD9, NMNAT2,
NPBWR1, NPIPA9, NPM2, NR5A1, NUDT18, NUP210, OASL, OLIG3, OR13A1, OR2AG1, OR52A5, OR56A1, OSR2, OXCT2, OXER1, PADI6, PARP10, PAX3, PBX1, PCDHA11, PCDHGA7, PCDHGB1, PIDD1, PIGZ, PLA2G4E,
PPP1R17, PRDM6, PRPH2, PRR35, PRRT4, PRSS33, PRSS37, PSMA8, PTGER2, PTH1R, RBPMS, RFPL2, RHOC, RNF148, RNF166, RNF183, ROPN1B, RRAD, S100B, SCARA5, SCG2, SCML4, SCN5A, SEPTIN4, SERPINB7,
SETSIP, SH2D3C, SIGLEC1, SIX3, SLC10A6, SLC22A17, SLC25A32, SLC25A41, SLC26A4, SLC9C2, SLCO1B1, SLX1B, SMIM22, SMIM40, SOST, SOX30, SPDYE18, SPDYE4, SPDYE9, SPEGNB, SPRR2A, SPRR2F, STX8, SV2B, SYCP2,
SYTL4, TAS2R60, TBX3, TBX5, TFEC, THTPA, TLE1, TMC5, TMEM106A, TMEM35B, TNFSF13, TNIP3, TPPP2, TREML1, TRIM74, TSPAN1, UNC45B, VRTN, VSTM1, WFDC11, WNT2, ZBTB22, ZMYND12, ZNF177, ZNF487,
ZNF530, ZNF648, ZNF670, ZNF713, ZNF831

Silenced gene: BICD1
